# AKT1 KNOCKOUT MOUSE GSE39699 SAMPLE 1975

Organism: Mus musculus
Source: KEA3, kinase perturbations GEO library
Content: genes that change after a single kinase is perturbed (GEO study)

Genes (336):
1110002L01Rik 1110018N20Rik Cstpp1 Clmb 1700008O03Rik 1700014B07Rik 1700084P21Rik 1700113H08Rik Chct1 1810062G17Rik 2010110G14Rik 2210406O10Rik 2310035P21Rik 2310081J21Rik 3300002I08Rik Spata6l 4930433E05Rik 4930480K23Rik 4930483J18Rik 4930488L21Rik 4930511J24Rik 4930562F07Rik 4931408D14Rik 4933402D24Rik Slc68a2
4933429H19Rik 5930427J20Rik 6030422H21Rik 9030425P06Rik A1cf Cstdc2 9330179D12Rik 9930038B18Rik A330032P22Rik A430027C01Rik A430072C10Rik A530013C23Rik A630072L19Rik A930024E05Rik Aadac Acoxl Acsm1 Acsm5 Acta1 Adam2 Adam25 Adcy10 Afm Agtr2 Agxt
Ahsg AI317395 Akr1c6 Alb Aldh1a7 Aldob Ambp Amer3 Apoa2 Apoa4 Apof Apoh Aqp6 Arrdc2 Arrdc3 Asb12 Atosa Atp4b B430209F14Rik BC028777 BC049762 BC089597 Bcan Bcl2l15 Bhmt
Bhmt2 Bmp3 Bpifb6 Btg4 Zfp607b Cdr1os C8g Cacna2d3 Calb1 Casq2 Ccdc81 Cdca7l Cdh12 Cdh6 Cdkn2a Cdsn Cdx1 Ces1c Ces1g Ces3b Cfap251 Chdh Chrna2 Chrna5 Chrnb2
Cimap1c Cimip2a Ckmt2 Cldn11 Cldn22 Clec18a Clstn2 Colec10 Cpa6 Cpn2 Cpne6 Crtac1 Cst5 Cts7 Cyp1a1 Cyp2a12 Cyp2a4 Cyp2a5 Cyp2c29 Cyp2c39 Cyp2c40 Cyp2c65 Cyp2d26 Cyp2d34 Cyp3a16
Cyp3a25 Cyp3a41a Cyp4a12b Cyp4a14 Cyp4f14 Cyp4f15 D130095D21Rik D430019H16Rik D630004D15RIK Dao Dct Defb22 Dgat2 Dleu7 Dmgdh E030002G19Rik E130202H07Rik Elovl2 Elovl6 Etnppl F11 F12 F2 Fabp1 Fam222a
Fasn Fbp1 Fbp2 Fbxw16 Fcamr Fer1l4 Fga Fgb Fgg Fhod3 Foxi2 Fpr-rs3 Fsbp Fsd2 Ftcd Gabrr2 Gc Gckr Gdap10 Ghrh Gm10603 Gm10700 Platr22 Gm19522 Gm3830
Gm4211 Gm5123 Gm6994 Gm7008 Gm8579 Golga7b Gpd1 Gpt Gsg1l Gsta1 Gsta3 Hamp2 H2ac19 Hpd Hyal6 Igfbp1 Irf4 Itgae Kcnj11 Kcnj14 Kcnk1 Kcnk12 Kcnt1 Klra16 Klra22
Klra6 Kprp Krt35 Krtap13 Krtap21-1 Krtap22-2 Krtdap Lgals12 LOC102639019 Mageb4 Magef1 Mat1a Mb Mbl2 Mc5r Me1 Mettl4-ps1 Mfsd2a Mlip Mpc1 Mpp4 Mrgprh Mug1 Mug2 Mup3
Mup4 Mup5 Mup8 Myh4 Myh7 Ncan Nnat Ntsr2 Obp1a Or5m9b Or8k28 Or8h9 Or4p18 Or4p22 Or4a75 Or4c12b Or2y3 Or4f60 Or5o1 Or2n1c Or2w2 Or10q12 Or9i1b Or5k14 Or1e17
Or10u3 Or10z1 Or52m1 Or51d1 Or2v1 Or51i1 Or2ag18 Or2ag2 Or6c5 Or7g18 Or7g32 Or8b9 Or8c17 Or2h1 Or8g21 Or10c1 Or1o2 Orm1 Orm2 Orm3 Papolb Per3 Phkg1 Pkp1 Plcxd1
Plg Pllp Pmfbp1 Pnliprp1 Pnpla3 Ppp1r3c Proc Ranbp3l Rdh7 Rgs2 Rgs9bp Rxfp1 Scd1 Scgb1c1 Sds Sema4g Serpinc1 Serpinf2 Slc10a1 Slc25a1 Mup1 Slc25a35 Slc26a4 Slc27a5 Slc2a3
Slc38a5 Slco1b2 Slco4a1 Soat2 Spata3 Spdya Sult1d1 Sult2a6 Susd4 Taar4 Tbx1 Tcp10b 1700020L13Rik Thrsp Tinag Tlx1 Tm7sf2 Tmprss5 Tmprss6 Trbv1 Trim67 Ucp3 Ugt2a3 Ugt2b36 Ugt2b5
Uox Urad Vmn1r80 Vmn1r83 Xlr5a Xrra1 Zbbx Zfp459 Zfp85 Zic2 Zp3r
